# EZH1 SHRNA PROE HUMAN GSE59089 RNASEQ

Organism: Homo sapiens
Source: Enrichr library TF Perturbations Followed by Expression
Set type: genes differentially expressed after knockdown, knockout, mutation or overexpression of the named gene
Resource: http://www.ncbi.nlm.nih.gov/geo/

Up-regulated or higher (470):
NAP1L1, CD81, MTND2P28, GSTM5, PLD3, HPGD, SPI1, MT-ATP6, DDX6, ANXA1, MPO, CTSA, MOGAT1, PRRC2C, HECA, TPR, SMG7, MAN2A2, GTF2IP1, SFPQ, EIF4G2, DCAF7, MTRNR2L12, NUDT3, GATA2,
GCSAML, EP300, EPRS1, ARPC1B, HDLBP, WASF2, GNAI2, KMT2D, LRCH4, ESYT1, SSR1, NR3C1, HS6ST1, PGD, PM20D2, APMAP, SEMA4D, ELOF1, AZU1, RPLP0, LASP1, VWA5A, GMFG, MOB3A, EIF4B,
P2RY8, SIGLEC6, EIF3CL, CENPF, TPSAB1, SRSF9, CHD3, DDX24, RAC2, SUGP2, STOM, IQGAP2, TSPO, GNPTAB, ATXN7L3B, DNMT1, BIN2, TPT1, TFEC, SMARCA2, KIDINS220, RPS4Y1, SMC4, GSTM1, DYNC1H1,
PTPRC, DOCK2, STMN1, ATF6B, PAK2, RPN2, METTL9, TPSD1, ARPC2, PPP1R18, NCAPD2, IL6R, SH3BGRL, ARL6IP5, RBMS1, HSPA5, ATP11A, EPS15, FKBP5, KIT, CLEC11A, CPT1A, NOMO1, SLC2A3, RACK1,
PRRC2A, TPP1, ALS2, NCKAP1L, PPP1R12A, GAPDH, CHD4, DHCR24, SLC20A1, CORO1C, CYP51A1, HYOU1, THEMIS2, CALR, CTSC, SON, USP9X, LCP2, HADHA, EMB, DOCK11, HEXA, PDIA3, P4HB, ARHGEF6,
ARHGDIB, M6PR, HSP90B1, MACROH2A1, MTRNR2L8, CANX, MLC1, MT-ND2, ITGB2, CAPG, RAB7A, LRRFIP1, BLTP2, CYFIP2, PDXDC1, GSTP1, ACTR3, SH3BGRL3, ATP2A3, OAZ1, PRSS57, TOX4, COPA, CCAR2, FES,
SSR2, IL17RA, MTDH, MFGE8, ANXA6, ANKRD17, MYO9B, SEPTIN8, BRD2, LYST, LGALS1, TMEM164, RPS6KA1, RFLNB, ATP6AP1, ARHGEF2, SEPTIN6, PARVG, HMGN2, RPL5, CDK6, CDC42, SRGN, EP400, SPARC,
CLTC, IL33R, ZEB2, HMGB1P5, LAIR1, UBE2E1, KCNAB2, MYO1G, TOP2B, TMBIM6, ADIPOR2, LMNA, YWHAB, GCA, GRN, MS4A3, TMC8, CUL4A, GSTM3, CSF3R, PRTN3, SORL1, IFI16, IFNGR1, SLC38A10,
OS9, PRKCD, SOD2, EEF1A1, TRIP12, STXBP5, SLC22A5, CAPZA1, MTHFD2, EEF1G, HNRNPK, HNRNPH1, SPCS3, SMIM11, TXNRD1, DDX17, SURF4, CSNK1A1, RAD23B, SYK, YARS1, COPE, ZFP91, HSD17B4, NONO,
TMEM123, SDCBP, CPA4, B4GALT5, HLA-A, CD68, SQLE, ITGA4, FUS, SLC44A1, COLGALT1, HNRNPA1, GALNT10, PPIAP22, PLEK, H6PD, TPM3, GPSM3, LGALS8, SEPTIN11, MT-ND4, HLA-B, CFL1, ACTN4, SLC7A8,
MNDA, PABPC1, GSTM2, MT-ND4L, LSS, MGAT4B, ENO1, ITPR2, MLEC, RHOA, EIF5, ELMO1, PRRC2B, FERMT3, PXK, IKZF1, COX7C, HSPA1A, HMGN1, TPSB2, SF3B1, ACTB, PKM, TGOLN2, TMT1A,
EEF1A1P5, NUCB2, SESN3, CD44, TLN1, OSBPL8, CXCR4, MYH9, STARD4, MTPN, NOTCH2, CD164, THBS1, ARHGEF1, GLUD1, ARPC5, ACTR2, MYB, DOCK8, MAN2B1, RFX5, RPS19, NKG7, NNT, UBA1,
CTNNBL1, B2M, MT-CO2, EIF3L, ARPC3, CNTRL, ARL8B, HPGDS, RAB5C, STAB1, TUBA1B, MAPK1, S100A11, TNRC18, PLXND1, CD82, IRF2BP2, P2RX1, SERPINB1, LAMP2, ANP32E, MAML1, CNN2, CREG1, MT-CYB,
TM9SF2, GUSB, CTSD, HLA-E, FLNA, FADS2, IQGAP1, DGKZ, CFD, BPTF, CELF2, MCL1, PRAM1, MKI67, LRPAP1, MYO1F, HMGCS1, TSPAN14, YWHAZ, ARID1A, AP1B1, RTN4, ATP1B3, GFI1, HP1BP3,
AZIN1, LPCAT2, TMSB4X, FAM156A, CBFB, SERP1, RPS9, MAPKAPK2, CORO1A, SQSTM1, LAPTM5, EMILIN2, NPIPB5, ARPC4, CTR9, SMN1, MT-ND6, APLP2, HMGB2, PALM2AKAP2, CHD9, POLR2A, STK24, PTK2B, STT3A,
CD163, BASP1, TXNIP, NREP, NUCB1, GABARAP, AKAP13, PTPN6, PIKFYVE, S100A8, ADAM10, ERP29, TPM4, AHNAK, TOP2A, ELANE, RAB5B, CD63, MT-ND5, MAT2A, CAP1, CHI3L1, DCTN1, JAK1, S100A6,
TXNDC12, BAZ2A, FAR1, FBN2, ABHD2, NPC2, RESF1, EXOC7, EVI2B, CAPZB, TENT5A, GLG1, SCPEP1, PTPN7, MED13L, STING1, PDIA6, ARHGAP18, ZYX, LITAF, VCL, EFTUD2, ANXA11, GNAS, BNIP3L,
UBE2J1, GSN, NUP50, SERF2, MT-ND1, ANPEP, PFN1, TACC1, RPS25, ITGB1, HLA-C, VIM, IGFBP7, CFLAR, UGGT1, WIPF1, GRK2, APP, DEK, PPIB, LMNB1, MT-CO1, CLIC1, GLUL, ATP1A1,
ACTN1, SRRM2, ADAR, TASOR, GIT2, CALM3, IRAK3, FAM120A, UBC, DDX5, CMTM6, TGFBR2, DIAPH1, CAPRIN1, GRB2, KIAA0930, BIRC6, XRCC5, KLF13, TSC22D3

Down-regulated or lower (130):
RPS28, CCT4, MRPL4, RPL6, SLC25A21, KCNH2, RPL4, NPM1, RPS13, RPS16, LYZ, SPTA1, SMN2, YBX1, CTDSP2, PRMT1, PRDX3, MSN, TFR2, RPS18, RPS29, RPS3A, RPL7A, RPL18A, BTN3A3,
RPLP2, EDF1, RPL21, UMPS, EEF2, S100A9, RPS4X, HSP90AB1, RPS6, RPL17, SIGMAR1, HBG1, GNB2, RPS15, SSB, RPS5, COL18A1, C1QBP, RPL15, RSL1D1, HMGA1, RPL7, RPL31, GBGT1, HSPA8,
MTCO1P12, HSPD1, RPS2, TUBB6, TMEM14C, PCBP1, SLC25A6, HIF3A, HNRNPA3, EIF6, FECH, FKBP4, RPL10A, EIF5A, H3-3A, DNAJA1, TUBB2A, PA2G4, HSP90AA1, UBA52, SMIM11B, RPS14, PSMD4, KARS1, ALAS2,
RPL3, PLIN2, MTATP6P1, CCT5, PDCD4, RPS23, TTLL12, HSPA1B, SKP1, RPL13A, ST13, PRMT5, MYC, RPL23, SNRPB, BOP1, RHAG, RPL8, RANBP1, RPS7, RPL18, PPIA, RPL41, EIF3C, APOE,
TIMP3, UBB, RPLP1, FTH1, IMPDH2, RAN, ACTG1, RPL22L1, PTMA, ANK1, TFRC, RPS3, INSIG1, UROD, RPL27, PRDX2, NUCLEOLIN, HBG2, ATP5MC3, MCM5, HNRNPL, PCLAF, FBL, NME4, BLVRB,
CITED2, LGALS9, MKNK2, CYCS, RPL12

Study: GSE59089
